Gene set: AB-32-WM54_1uM
Species: Homo sapiens
Database: Harmonizome dataset NIBR DRUG-seq U2OS MoA Box Gene Expression Profiles
Description: Dose=1uM, Tretinoin, Retinoid RORbeta Ligands targeting RARA, RORB, RXRG (Novartis, 444795)
Link: https://pubchem.ncbi.nlm.nih.gov/compound/444795
Set type: drug perturbation
Association: gene-drug perturbation associations by differential expression of gene following drug perturbation
Measurement: gene expression by RNA-seq

Increased expression (2):
- RNF187 (ring finger protein 187)
- KRT81 (keratin 81)
